Organism: Homo sapiens
Source: Enrichr library Sciplex Drug Perturbation Signatures 2025
Set type: genes differentially expressed after treatment with a drug or compound
Resource: https://jaspar.elixir.no/

Up-regulated or higher (498):
ABCC3, ABTB2, ACAP2, ACSF3, ACTN1, ACTR1A, ADAMTS19, ADGRG6, ADIPOR2, AHCYL1, AHSA1, AIG1, AKT1, AP2A2, APLP2, APP, APRT, ARFGEF1, ARFGEF2, ARHGAP11B, ARHGAP24, ARHGDIA, ARHGEF7, ARID1A, ARID1B,
ARID5B, ARPC5, ASAP1, ASF1B, ATP5MC1, ATP5MF, ATXN2, AVEN, BAG3, BASP1, BATF, BCAS3, BCAS4, BCL2, BICD1, BICDL2, BLM, BLVRB, BRD3, BRIP1, BSG, CABIN1, CALM1, CALR, CAMSAP2,
CAPNS1, CAPZA1, CAPZB, CARMIL1, CC2D1A, CCNB1, CCNF, CCNI, CCNY, CD59, CD9, CDC25C, CDR2, CEMIP2, CENPE, CEP128, CEP76, CEP85, CFDP1, CGN, CHCHD3, CHD4, CHST15, CHSY1, CHURC1,
CLASP2, CLOCK, CNNM2, CNNM3, CNPY2, COL12A1, CORO1B, COX7A2, COX7A2L, CRYBG1, CST3, CTBP1, CTBP2, CTCF, CTNNB1, CTSH, CYB5R3, CYP1B1, DCAKD, DCTN2, DDX50, DEPDC1B, DGKH, DHCR7, DHTKD1,
DIAPH2, DICER1, DIP2C, DMXL2, DNAJC8, DOP1B, DSTN, DYM, DYRK1A, ECPAS, EHMT1, ELOF1, ELOVL2, ELOVL6, EML4, EML5, ENO1, ENTREP1, EPRS1, ERC1, ESR1, EXOC6, EXOSC5, FAM107B, FAM133B,
FAM168A, FANCC, FANCI, FARS2, FAU, FBXW11, FDPS, FGD4, FHIP1A, FKBP5, FNBP1, FOSL2, FOXK2, FRK, FRMD5, FTL, FUS, G2E3, GABPB1, GABPB2, GAPDH, GART, GAS2L3, GFPT1, GFUS,
GIPC1, GK5, GMDS, GNA11, GNB1, GNG12, GNGT1, GNPNAT1, GPATCH2L, GPRC5A, GSK3B, H1-10, H3-3B, HERC4, HMGCR, HNRNPF, HNRNPR, HNRNPUL1, HOOK2, HSCB, IFI6, IGFBP2, IL4R, INO80, INTS2,
INTS6L, IQCB1, IREB2, IRF3, ITFG2, ITGB4, ITM2B, ITPKC, JMJD1C, JUP, KALRN, KATNIP, KAZN, KHDC4, KIAA0586, KIF14, KIF18B, KIF20B, KLC3, KLF6, KMT2C, KNTC1, KPNA1, KPNA4, KPNB1,
KRT18, KRT19, KRT8, LAMP2, LAMTOR1, LAPTM4B, LARGE1, LARP1, LCMT1, LDLRAD4, LGALS12, LITAF, LMBR1, LMNA, LMX1B, LNX2, LOC112694756, LPP, LRCH1, LRCH3, LRPAP1, MAGI3, MAP3K3, MAPK1, MAPK14,
MAPKAP1, MARK2, MARK3, MAST2, MB21D2, MBNL1, MBOAT7, MBTD1, MCC, MCCC1, MDK, MED12, MED13, MEIS2, METAP2, METTL2A, MGP, MIS18BP1, MKI67, MLEC, MND1, MORF4L2, MPHOSPH9, MRPL13, MRPS18B,
MSL2, MTOR, MTREX, MTSS1, MYADM, MYDGF, MYL6, MYO19, NAALADL2, NACA, NCOA6, NDC1, NDC80, NDUFB10, NDUFS8, NEDD8, NEK8, NGLY1, NKTR, NPC2, NPEPL1, NPM1, NPNT, NRBP1, NSD2,
NT5C2, NTAQ1, NUP160, OSBPL2, P3H4, P4HB, PAN3, PARK7, PCNP, PDCD6IP, PDCD7, PDE8A, PDIA6, PDXK, PDZRN3, PFN1, PHACTR4, PHB1, PHLPP2, PHYKPL, PI4KA, PIGU, PKM, PLEKHA7, PNKP,
POLA2, POLR3B, PPARGC1B, PPDPF, PPIB, PPIC, PPIG, PPM1D, PPM1E, PPP1R12B, PPP1R7, PPP2R2A, PPP2R5E, PRC1, PRDX1, PRDX5, PRPF38B, PRPF40A, PSMB5, PSMD1, PSMD12, PSMD14, PSMD4, PSMD6, PSMD7,
PSME4, PTGES2, PTPN13, PTPN14, PTPRS, PUF60, PXDN, PXMP2, QPCTL, QTMAN, RAB6A, RALGAPB, RALY, RANBP17, RAPH1, RBM47, RBPJ, RC3H2, REEP3, RERE, RHOA, RHOBTB3, RHOC, RNASE3, RNF114,
RNF115, RNF149, ROBO1, ROCK2, RPL29, RPL30, RPL31, RPL37A, RPL38, RPS14, RPS17, RPS28, RPS5, RPS6KB1, RRM2, RSF1, RTF2, S100PBP, SART1, SCARB1, SCLT1, SCMH1, SCRN1, SDK1, SETD1B,
SF1, SF3A1, SF3B2, SFSWAP, SGCG, SGPP1, SHARPIN, SIMC1, SINHCAF, SIPA1L1, SKP1, SLC25A33, SLC25A5, SLC39A11, SLC3A2, SLC41A2, SLC44A1, SLC4A7, SLC6A14, SLF2, SMAD3, SMARCA4, SMARCC2, SMC4, SMG6,
SMG7, SNRNP25, SNRPB, SNX2, SPG11, SPTSSB, SQLE, SRPK1, SRSF7, STAP2, STAU1, STC2, STYXL1, SUGP2, SUPT16H, TBC1D1, TBC1D5, TBX2, TCF25, TENM3, TEX14, TFAP2A, TFG, THAP4, THOC2,
THRAP3, THSD4, TK1, TLN1, TMCC1, TMEM192, TMEM87A, TNRC18, TOP2A, TOPBP1, TP53, TPI1, TPM3, TPM4, TPX2, TRAP1, TRAPPC1, TRAPPC13, TRIM28, TRIM37, TSC22D1, TTC9C, TTF2, TUBA1B, TUBB,
TUBB4B, TUBD1, UACA, UBA2, UBE2G1, UBL4A, UBP1, UBXN7, UGDH, UGGT2, UNK, URB1, USP32, USP34, UTP4, UVRAG, VASP, VAV2, VCP, VIRMA, VPS13B, VPS51, VPS53, VPS72, VTI1A,
WDR59, WRNIP1, WWC2, WWOX, XBP1, XKR6, XPO1, XRCC6, XXYLT1, YARS1, YME1L1, YWHAE, YY1, ZBTB2, ZBTB41, ZBTB7A, ZC3H3, ZC3H4, ZFHX3, ZFR, ZHX2, ZNF609, ZNF644

Down-regulated or lower (500):
FNDC3B TBL1XR1 NPAS3 IQANK1 SCAF11 CYP20A1 SENP6 UPF1 APBB2 FREM2 DNAJC5 FXYD3 ZSWIM6 IFI27 DIS3L FZR1 MYO9A CSNK1G1 NR6A1 UBL3 NCOA2 TULP4 TTC28 CLASP1 CFAP44
HACD3 ITPK1 SLC9A7 GRTP1 LRMDA FKBP3 FBXL20 EMCN GNAQ SLC39A6 TCAF1 CDC42BPA HECTD4 CERCAM AHNAK BAZ2A PCLO TRIM56 MAGT1 KAT6A MED12L PRRC2C HIPK2 DTNA PIP4K2A
GNAS IRAK1 CCND1 FCHO2 SPAG9 PNISR FAF1 GLTP ADPGK DYNC1H1 KDM2A TPT1 CPT1A NR3C1 CUX1 TUG1 SMYD3 UBE2G2 PTMA SCAPER DSCAM CDK6 RACK1 SLC25A24 SIAH2
MTA3 PARP8 GATAD2A ZNF703 HERC1 CPA6 OSBPL10 NUDCD3 MAST4 PPP3CA EIF2AK1 PPP2R5A PCNX2 SUMF1 GOLGB1 KDM7A MEF2A UBE4B GOLT1A MAN1A2 WASHC5 TRAPPC9 DDI2 SRSF2 S100A10
TFF3 NRCAM GDNF RPL15 DRC4 ALG8 NVL PDLIM5 IMMP2L SATB2 AMZ1 CSTPP1 ADGRV1 PTGES3 SULF2 PDE7A DCAF10 ANO10 SYTL2 PTPRA PLEC NRIP1 WAC CA12 TM2D1
CBX3 CASK CLEC16A HSP90AB1 WNK1 ANAPC5 PRKCE PDIA4 SYDE2 TMBIM6 RXRA MAP3K20 TMEM64 LONRF2 ZRANB3 RPL35 MRTFB OST4 ASCC3 SLX4IP CYRIB RPS6 SVIL NONO XIAP
GATAD2B ABHD2 CADPS2 CCNK NELFCD BMP7 PCMT1 ATXN1 TRIO ACBD5 PTBP3 ACTG1 HSP90B1 LY6E ZNF821 GFRA1 EDRF1 EXOC4 RALGPS1 STAT1 LPCAT1 STIP1 PAPOLA MAP3K1 PSIP1
MIB1 CELSR2 LATS1 PKN2 CAPZA2 DMAC2L NALF1 ZNF512B VGLL4 ELP2 SH3BGRL ACSL3 SLC16A6 CTSD ZKSCAN1 EIF2AK2 GTF2I NHSL1 STRBP SLC43A2 MSI2 SETD5 WAPL SYT1 PPP1R12A
BRPF3 CHLSN SERPINA3 ADNP VCL FGF13 PARD6B KANSL1 SEC63 ARSG RPS3 RALGAPA1 MYCBP2 BRWD1 RPL3 PPP2R3C GALNT10 LGALS3BP EDEM3 IWS1 CENPP COPB1 DST BID ADCY9
AKAP10 SPIDR AP1G1 MAP4K3 DCDC2 MYOF PTPRF HSDL2 ASTN2 TEP1 CACNG4 PBX3 RAD51B ATAD2 RTN4RL1 ZDHHC12 LDLRAD3 BAG1 PICALM KDM4C CAMKMT TXNIP SH3BP5 ATP2A2 IGF2R
NFX1 LRBA SLC75A1 CDC42BPB SRGAP1 XRCC5 CXXC5 CTNND2 TAMM41 BFAR GIGYF2 LRIF1 SECISBP2L ANK3 ALCAM GNAI2 ADCY1 MTDH KTN1 OSBPL9 AHCYL2 GRN CSNK1D SQSTM1 ELF2
ANKRD13C SCUBE2 FAM120A PAWR NCOA3 MALRD1 DSPP RAB22A CRTC3 ZFP90 OXR1 TBC1D9 GSE1 QKI ARB2A ZNF638 TMEM150C IGFBP5 PEBP1 MAGED2 WDFY3 MAP3K2 CCSER1 CREBBP NIBAN2
DHX57 MKLN1 SYNE2 VKORC1L1 FBXL18 ARPC2 MOCOS GAB2 GPBP1 ENSA TGFBRAP1 MAP7 VAV3 MNAT1 MIDEAS FNDC3A SET ITCH DPYD TCF7L2 MYO1B CDK4 SOS2 PIAS1 ATRX
FLOT1 SUSD6 RAB11FIP1 HS6ST3 NCOR2 DTD1 SNX10 PRRC2B NOS1AP SLC25A2 SACK1H S100A13 RCOR1 UBE4A MDM2 TRPS1 AGAP1 UBR3 RBBP5 BICRAL METRNL TMEM59 SDCCAG8 LRP1B DNAJC7
DHCR24 AOPEP NUP58 RANBP2 FTSJ3 PBX1 GNS DEK RALGAPA2 AGO2 CSPP1 SLC1A5 YWHAB ARL8B TMEM164 UTRN SGMS1 PTPRE WASL CDT1 GCN1 DPH6 MYO6 DAAM1 COA1
CMTM8 USP8 CTSB ATP1A4 SND1 HMCN1 EPB41L1 GLG1 AP2B1 KDM2B TMOD3 TNPO1 LSG1 RPS2 CSDE1 TYW1B DBNDD1 RBM6 TACSTD2 FASN ABCC5 NECAB1 ANXA2 SMURF1 MBD5
RNGTT NCOR1 USP9X GLCCI1 MPP7 PIBF1 GORASP2 GNA14 GREB1 AKAP9 DLG5 MREG FLNB LRPPRC ZNRF1 RPL6 YWHAZ FTH1 SEMA3C PRICKLE2 VPS8 JARID2 HIVEP3 SRRM2 SRPK2
ATOSA RPL35A HECW2 ERBB3 ZNRF3 CHD6 PABPC1 ARID4A LRRC1 HUWE1 NF2 PIK3R1 CANX PSPC1 PAPSS2 PGR PIP5K1A LMAN1 SMARCC1 SNX29 ATE1 GPATCH8 SLC35E2B DIP2B MDM4
SLC38A1 ANTKMT PTP4A2 ZNF804B PRPF3 MUC16 ITGAV CUL3 TTC19 EP400 NUP210 DOCK1 BPTF ABAT RPS18 AKAP8L G3BP2 RSRC1 RPS24 EMP2 PATJ PLXDC2 WWP1 IGFBP4 MECP2
CNKSR3 FBXL17 BBX TRPM7 BMPR2 KMT2A NF1 DNAJC22 MACROD2 EEF1D TJP2 RPS29 EIF3E DNM2 HEATR6 TMED8 TFF1 ANKRD11 EXOC6B RBL2 SPTBN1 CLTC IGF1R INSIG1 SEMA3B

Gene list: MCF7 DIVALPROEX SODIUM 100NM 24H
